Gene list: SDHB
Species: Homo sapiens
Database: Harmonizome dataset LINCS L1000 CMAP CRISPR Knockout Consensus Signatures
Description: succinate dehydrogenase complex, subunit B, iron sulfur (Ip). Complex II of the respiratory chain, which is specifically involved in the oxidation of succinate, carries electrons from FADH to CoQ. The complex is composed of four nuclear-encoded subunits and is localized in the mitochondrial inner membrane. The iron-sulfur subunit is highly conserved and contains three cysteine-rich clusters which may comprise the iron-sulfur centers of the enzyme. Sporadic and familial mutations in this gene result in paragangliomas and pheochromocytoma, and support a link between mitochondrial dysfunction and tumorigenesis. [provided by RefSeq, Jul 2008] (NCBI Entrez Gene Database, 6390)
Link: https://ncbi.nlm.nih.gov/gene/6390
Set type: gene perturbation
Association: gene-gene associations by differential expression of gene A following perturbation of gene B
Measurement: gene expression by L1000 assay

Increased expression (250):
RPS4Y1, SERPINE2, KRT19, LXN, LAPTM4B, KDM5D, LAMP5, EIF1AY, CFB, LDOC1, KRT8, KRT18, C3, SST, FKBP1B, ANOS1, PEG3, PHLDA1, PODXL, SPINT2, RARRES1, VCAM1, NID2, LIMCH1, TAX1BP3,
CHGB, MXRA7, CCN2, PBX3, IL6, PRKACB, CLU, ARHGAP29, DEPTOR, BEX1, ASS1, THBS2, HSPA1A, CTSZ, H1-0, BEX3, SH3BP4, SPATS2L, IARS2, ADAMTS1, SMCO4, ALG8, GAS6, TMT1A, DDX3Y,
EIF4A3, EFEMP1, PTGIS, KRT7, PLAAT3, DPYSL2, SLC39A6, NDN, NETO2, AKR7A2, ABCG2, COL4A6, GSTA4, RHOBTB3, TNS3, IFITM2, CTSC, TSPYL5, FUT8, CLEC11A, PDE1A, PLAU, SRGN, IKZF1, ROCK2,
DHCR24, PDGFRL, LPAR6, WWC1, ARMCX1, ST6GALNAC5, SERPINI1, NXN, BST2, HMGB3, SFRP1, DAP, WDR41, SLC2A10, PANK2, ERBB3, PTPRN2, HCLS1, NONO, ARMCX2, SLC15A2, PDE10A, BEX4, DACT1, TCEAL2,
DACH1, KCNN2, EVI2A, TST, TTC39A, SOBP, MDFIC, RNF144A, ADGRG6, DCP2, ADCY7, RIN2, PRDX4, SORBS2, F13A1, CDK5RAP3, PROM1, SLC23A2, INHBA, PITX1, NSF, NBL1, RET, SPARCL1, ALDH1A3,
VEGFC, GSTM3, TADA2A, SAMHD1, TP53I3, MYO5C, SPTSSA, FOXC1, USP32P2, RBPMS, CPE, AHR, FAM30A, PRIM1, MGAT2, ATXN1, APOC1, TPD52, UNG, OLFM4, MAN2C1, BGN, OAS1, COL16A1, S100A10,
APEX1, TM4SF1, SRP54, COL9A2, ABAT, SIX2, TAC1, CALCOCO2, THBD, SOWAHC, HMGCS1, ANKRD28, ZNF706, TNFAIP3, ST6GAL1, TENM4, NHERF1, FAM110B, MYCN, GNPTAB, SLC39A4, MGP, SMOX, GOLGA8A, TOR4A,
MTMR11, NYNRIN, ELL2, TMCO6, STIP1, CAPG, PNMA2, DOCK10, GMPR2, SEPTIN8, CST5, MYCL, IFIT1, GOLGA8H, DUSP5, CDH6, CEP15, ITM2C, LPAR1, USP9Y, SOAT1, NCAM1, L1CAM, SCNN1A, WASF1,
INAVA, HNRNPH2, ABCA8, PLXNC1, DNAJC6, HDAC5, XYLT1, CALCRL, TUG1, RTL8C, TNFAIP2, TPBG, TACSTD2, TSPYL4, ERBB4, MARCHF8, TBCD, DDRGK1, ACTN1, TMEM230, FZD5, CXCL5, NEAT1, JARID2, PLEKHA5,
FXR1, PLVAP, CH25H, FST, LTBP2, MAGEB2, COL4A5, NTRK2, PTBP2, CCT4, NRGN, TXNDC15, LEPR, SMYD3, KLHL3, RCBTB2, UBA7, XAF1, FAM171A1, PENK, LGALS3, FBL, NSMAF, OXA1L, KCTD14

Decreased expression (249):
SDHB, GAPDH, XIC, COX7B, CLEC2B, E2F2, AQP9, CHI3L1, DNAJC16, SERPINA1, MME, MFAP2, USP7, CLC, BCL2A1, AREG, CROCCP2, NIBAN1, MSX1, COXFA4, FTH1, S100A8, PI3, SLC26A2, ELOB,
TPSAB1, EGR2, NDUFA6, STEAP3, GARS1, MKNK2, MFN2, GPNMB, ANXA1, SDHD, SCGB1D2, COX5B, KLK10, CSRP2, C4BPA, SCGB2A2, ZBTB18, SCD5, PRG2, GPM6B, EXOSC10, CPA3, FABP7, ALDH1A1, TNC,
AHNAK2, NDUFB2, VEGFA, ATP5PF, SCGB2A1, ATP5IF1, HBB, CAMP, FOXO1, COX7A2, PFKFB3, GBE1, PRSS21, MMP3, DYNLT1, PLN, ATP5ME, NRN1, CST7, SUCLG1, MB, RGS13, TSPAN5, CSTA, NPY1R,
SLIRP, S100A9, AURKAIP1, FPR1, SLPI, KLK11, NDUFV2, C5AR1, FCN1, ADM, S100A12, MMP12, AP1S2, ATP13A2, KHDRBS3, DEFB4A, AUTS2, OPHN1, PPA2, SLC16A1, TNFAIP6, SORL1, MIR22HG, KRT6A, ASXL2,
UQCR11, SALL1, ATP5MF, MUC5B, GPX4, HAL, MS4A1, ALDH1A2, DES, UQCRH, TGFA, CYBB, PPL, COX4I1, CAV1, ATP5MG, NDUFAB1, CSF3R, TFPI2, NDUFA3, S100P, APOH, NDUFS3, UQCR10, GEM,
LUM, MARCO, TFF3, CYC1, PDLIM5, LONP2, TUBB2A, ALB, TCIM, LAMTOR3, G0S2, KRT15, NCF2, NDUFA8, ARG1, REV3L, ECM1, NDUFA9, UFD1, PER3, NDUFB7, CAV2, HSPA2, COX6B1, CALML5,
FCGR3B, UQCRC2, UBAC1, ADH1B, RGL1, GLB1L2, CYP2B6, NDUFA7, COX17, DLX5, FABP3, ZBTB20, NDUFB6, VSIG4, SPRR1B, MPO, DKFZP586I1420, GCA, UBA6, MREG, SNRPG, SLC39A8, PADI2, ACYP2, ORM1,
VNN1, MPC1, BCAT1, COL5A2, ROBO1, ACO2, ATP5PD, CD163, FAM162A, ZYX, KRT14, COX6A1, GRHPR, ATXN7, GOT1, NR1D2, SRRM1, ATG16L1, RAB32, COX7C, MYL12A, CEACAM5, ZNHIT1, ACSL1, SRSF4,
LSM7, ZNF593, SH2B2, HBEGF, NDUFC1, CIAO3, PDXDC1, CHMP2A, MBD2, ADRM1, PLEKHM2, ATP5PO, ACTG2, CNN1, ITPKB, PKP1, MCUB, RPS26, CA12, TMCC1, FGG, TREM1, TNFRSF25, NAV2, PFDN2,
BUD31, TDO2, OGDH, MRPL39, RRAGD, DUSP1, PDE8B, IGFBP5, GSTP1, BCL3, NELL2, NCF1C, CRYBG1, VAMP5, PLOD2, IRS2, SZRD1, DCP1A, COQ9, GNG11, PSMB3, VAMP3, UGT2B4, APIP
